# Topotecan (hydrochloride)_SW48

Organism: Homo sapiens
Source: Harmonizome dataset Tahoe Therapeutics Tahoe 100M Perturbation Atlas
Set type: drug perturbation
Association: gene-drug perturbation associations by differential expression of gene following drug perturbation
Measurement: gene expression by RNA-seq

Topotecan (hydrochloride) perturbation in SW48 cell line (Tahoe Therapeutics)

Increased expression (100):
- MDM2 (MDM2 proto-oncogene)
- PTMA (prothymosin alpha)
- GPRC5A (G protein-coupled receptor class C group 5 member A)
- EEF2 (eukaryotic translation elongation factor 2)
- HSP90AB1 (heat shock protein 90 alpha family class B member 1)
- SEMA3B (semaphorin 3B)
- SLC2A1 (solute carrier family 2 member 1)
- RPL7A (ribosomal protein L7a)
- MARK3 (microtubule affinity regulating kinase 3)
- HILPDA (hypoxia inducible lipid droplet associated)
- P4HA1 (prolyl 4-hydroxylase subunit alpha 1)
- WDR43 (WD repeat domain 43)
- PPFIBP1 (PPFIB scaffold protein 1)
- IER3 (immediate early response 3)
- PPP2R2A (protein phosphatase 2 regulatory subunit Balpha)
- SRRM2 (serine/arginine repetitive matrix 2)
- ANXA2 (annexin A2)
- ITPRID2 (ITPR interacting domain containing 2)
- DDIT4 (DNA damage inducible transcript 4)
- RNF145 (ring finger protein 145)
- EEF1G (eukaryotic translation elongation factor 1 gamma)
- HSPA9 (heat shock protein family A (Hsp70) member 9)
- DSPP (dentin sialophosphoprotein)
- IGFBP3 (insulin like growth factor binding protein 3)
- WAC (WW domain containing adaptor with coiled-coil)
- OXSR1 (oxidative stress responsive kinase 1)
- CD36 (CD36 molecule (CD36 blood group))
- GDF15 (growth differentiation factor 15)
- EIF4B (eukaryotic translation initiation factor 4B)
- FMNL2 (formin like 2)
- RCOR1 (REST corepressor 1)
- DIAPH1 (diaphanous related formin 1)
- GARS1 (glycyl-tRNA synthetase 1)
- DDB2 (damage specific DNA binding protein 2)
- NEMF (nuclear export mediator factor)
- RPL37A (ribosomal protein L37a)
- NR4A1 (nuclear receptor subfamily 4 group A member 1)
- PABPC1 (poly(A) binding protein cytoplasmic 1)
- TAF15 (TATA-box binding protein associated factor 15)
- RREB1 (ras responsive element binding protein 1)
- MPRIP (myosin phosphatase Rho interacting protein)
- RBM25 (RNA binding motif protein 25)
- HLA-B (major histocompatibility complex, class I, B)
- RPL3 (ribosomal protein L3)
- ERO1A (endoplasmic reticulum oxidoreductase 1 alpha)
- VEGFA (vascular endothelial growth factor A)
- CDC42BPB (CDC42 binding protein kinase beta)
- RPS3 (ribosomal protein S3)
- COL17A1 (collagen type XVII alpha 1 chain)
- SREK1 (splicing regulatory glutamic acid and lysine rich protein 1)
- NUP58 (nucleoporin 58)
- STRN3 (striatin 3)
- EPHA2 (EPH receptor A2)
- SERPINB5 (serpin family B member 5)
- GNPDA1 (glucosamine-6-phosphate deaminase 1)
- ANKRD11 (ankyrin repeat domain 11)
- CALR (calreticulin)
- OSBPL3 (oxysterol binding protein like 3)
- RPL19 (ribosomal protein L19)
- RPS17 (ribosomal protein S17)
- DDX39B (DExD-box helicase 39B)
- GFPT1 (glutamine--fructose-6-phosphate transaminase 1)
- RPS19 (ribosomal protein S19)
- TAF1D (TATA-box binding protein associated factor, RNA polymerase I subunit D)
- P4HB (prolyl 4-hydroxylase subunit beta)
- RPL23 (ribosomal protein L23)
- SF3B1 (splicing factor 3b subunit 1)
- RPS12 (ribosomal protein S12)
- FOSL1 (FOS like 1, AP-1 transcription factor subunit)
- SRSF11 (serine and arginine rich splicing factor 11)
- KCMF1 (potassium channel modulatory factor 1)
- RAD23B (RAD23 nucleotide excision repair protein B)
- COPB1 (coat protein complex I subunit beta 1)
- ESYT2 (extended synaptotagmin 2)
- COPA (coat protein complex I subunit alpha)
- NFXL1 (nuclear transcription factor, X-box binding like 1)
- ANXA1 (annexin A1)
- FXR1 (FMR1 autosomal homolog 1)
- SRRM1 (serine and arginine repetitive matrix 1)
- PUM1 (pumilio RNA binding family member 1)
- MGAT5 (alpha-1,6-mannosylglycoprotein 6-beta-N-acetylglucosaminyltransferase)
- ELP2 (elongator acetyltransferase complex subunit 2)
- FHIP1A (FHF complex subunit HOOK interacting protein 1A)
- HDAC2 (histone deacetylase 2)
- SREBF2 (sterol regulatory element binding transcription factor 2)
- PDLIM5 (PDZ and LIM domain 5)
- YBX1 (Y-box binding protein 1)
- DHX15 (DEAH-box helicase 15)
- KMT2C (lysine methyltransferase 2C)
- GNAI1 (G protein subunit alpha i1)
- CTNND1 (catenin delta 1)
- KMT2E (lysine methyltransferase 2E (inactive))
- CCNL1 (cyclin L1)
- PNISR (PNN interacting serine and arginine rich protein)
- ZFP36L1 (ZFP36 like 1 zinc finger CCCH-type)
- EIF3B (eukaryotic translation initiation factor 3 subunit B)
- CTBP2 (C-terminal binding protein 2)
- PNN (pinin, desmosome associated protein)
- CYP51A1 (cytochrome P450 family 51 subfamily A member 1)
- DDX56 (DEAD-box helicase 56)

Decreased expression (100):
ATXN1, IMMP2L, HMGA2, ITGA2, RAD51B, PHLDA1, HSPA5, CCSER1, EGFR, SMYD3, TPT1, LAMC2, FHIT, ITGB1, NAALADL2, ARL6IP1, LOC112694756, RPLP1, DOCK5, SGPP2, VCL, EXOC6B, CD44, EXOC4, FERMT1,
LPP, AGAP1, DCBLD2, HMGB2, CENPF, HNRNPA2B1, NAV2, LMO7, FAF1, ITPKC, ZSWIM6, KLF6, RABGEF1, MTAP, SIPA1L1, RPLP0, YAP1, ACTG1, NIPBL, GPHN, TAS2R14, TENM3, DOCK1, PLAUR, MAN1A1,
RPL34, FBXL17, VTI1A, CDK13, MPP2, PRELID2, TOP2A, BRAF, ASPH, DST, TXNRD1, SLTM, ARHGAP42, TCF12, GMDS, APBB2, RSRC1, USP34, BIRC3, TUBB4B, SLC5A3, PARD3B, FHL2, TEAD1, VPS13B,
ZBTB20, MAP3K20, ARF1, ROCK2, UGDH, RPS24, SPATA13, DIP2C, DIAPH2, MACF1, RPS21, SGMS2, MAPK8, DIAPH3, MKI67, BBX, PKP4, LDHA, RAPGEF2, ARL5B, PDXK, LRBA, ZFAND3, FUS, SCLT1
